Organism: Homo sapiens
Source: Enrichr library LINCS L1000 Chem Pert
Set type: genes differentially expressed after treatment with a drug or compound
Resource: https://clue.io/

Up-regulated or higher (93):
- AAK1 (AP2 associated kinase 1)
- ACTB (actin beta)
- ACTG1 (actin gamma 1)
- ADAM20 (ADAM metallopeptidase domain 20)
- ADAM28 (ADAM metallopeptidase domain 28)
- ADH5 (alcohol dehydrogenase 5 (class III), chi polypeptide)
- ALG8 (ALG8 alpha-1,3-glucosyltransferase)
- ALX3 (ALX homeobox 3)
- AMACR (alpha-methylacyl-CoA racemase)
- ANK2 (ankyrin 2)
- AQP1 (aquaporin 1 (Colton blood group))
- ARHGAP19 (Rho GTPase activating protein 19)
- ARL4C (ARF like GTPase 4C)
- ASMTL (acetylserotonin O-methyltransferase like)
- ATP5F1D (ATP synthase F1 subunit delta)
- BAHCC1 (BAH domain and coiled-coil containing 1)
- BHLHE40 (basic helix-loop-helix family member e40)
- BOP1 (BOP1 ribosomal biogenesis factor)
- C5 (complement C5)
- CA14 (carbonic anhydrase 14)
- CALU (calumenin)
- CAT (catalase)
- CCDC15 (coiled-coil domain containing 15)
- CCL25 (C-C motif chemokine ligand 25)
- CDC25B (cell division cycle 25B)
- CDHR1 (cadherin related family member 1)
- CEP72 (centrosomal protein 72)
- CFH (complement factor H)
- CNPY2 (canopy FGF signaling regulator 2)
- COL1A1 (collagen type I alpha 1 chain)
- CST6 (cystatin E/M)
- CXCR3 (C-X-C motif chemokine receptor 3)
- DDIT4 (DNA damage inducible transcript 4)
- EHD1 (EH domain containing 1)
- EMC7 (ER membrane protein complex subunit 7)
- EPHX2 (epoxide hydrolase 2)
- ERG28 (ergosterol biosynthesis 28 homolog)
- ERLIN1 (ER lipid raft associated 1)
- FAIM (Fas apoptotic inhibitory molecule)
- FAM13B (family with sequence similarity 13 member B)
- FBLN1 (fibulin 1)
- FLT1 (fms related receptor tyrosine kinase 1)
- FOXD2 (forkhead box D2)
- FOXO4 (forkhead box O4)
- FSCN1 (fascin actin-bundling protein 1)
- GAPDH (glyceraldehyde-3-phosphate dehydrogenase)
- GCAT (glycine C-acetyltransferase)
- GPAA1 (glycosylphosphatidylinositol anchor attachment 1)
- GPC4 (glypican 4)
- GRTP1 (growth hormone regulated TBC protein 1)
- GUF1 (GTP binding elongation factor GUF1)
- HCRT (hypocretin neuropeptide precursor)
- HFE (homeostatic iron regulator)
- HNF4A (hepatocyte nuclear factor 4 alpha)
- IFNA2 (interferon alpha 2)
- INHBE (inhibin subunit beta E)
- JUN (Jun proto-oncogene, AP-1 transcription factor subunit)
- KAZALD1 (Kazal type serine peptidase inhibitor domain 1)
- KCNF1 (potassium voltage-gated channel modifier subfamily F member 1)
- KCNJ12 (potassium inwardly rectifying channel subfamily J member 12)
- MAGED2 (MAGE family member D2)
- MPC2 (mitochondrial pyruvate carrier 2)
- MVB12B (multivesicular body subunit 12B)
- NFATC3 (nuclear factor of activated T cells 3)
- NOX4 (NADPH oxidase 4)
- NUDT7 (nudix hydrolase 7)
- NXT1 (nuclear transport factor 2 like export factor 1)
- PLXNA1 (plexin A1)
- PMAIP1 (phorbol-12-myristate-13-acetate-induced protein 1)
- PMM2 (phosphomannomutase 2)
- PSIP1 (PC4 and SRSF1 interacting protein 1)
- PTPRJ (protein tyrosine phosphatase receptor type J)
- RFX1 (regulatory factor X1)
- RGS5 (regulator of G protein signaling 5)
- RPL18 (ribosomal protein L18)
- SGF29 (SAGA complex associated factor 29)
- SLC29A1 (solute carrier family 29 member 1 (Augustine blood group))
- SLC30A10 (solute carrier family 30 member 10)
- SLC3A2 (solute carrier family 3 member 2)
- SNCA (synuclein alpha)
- SOD2 (superoxide dismutase 2)
- SPAG7 (sperm associated antigen 7)
- SPINK2 (serine peptidase inhibitor Kazal type 2)
- SRC (SRC proto-oncogene, non-receptor tyrosine kinase)
- SYK (spleen associated tyrosine kinase)
- TACC2 (transforming acidic coiled-coil containing protein 2)
- TALDO1 (transaldolase 1)
- TANC2 (tetratricopeptide repeat, ankyrin repeat and coiled-coil containing 2)
- TASL (TLR adaptor interacting with endolysosomal SLC15A4)
- TRAPPC3 (trafficking protein particle complex subunit 3)
- TRIM13 (tripartite motif containing 13)
- WASHC3 (WASH complex subunit 3)
- ZNF287 (zinc finger protein 287)

Down-regulated or lower (76):
CHRNA4, EIF3M, CANX, ABCB6, CLSTN1, GRN, CRYZ, FGA, CDC27, CD27, PCCB, CDC14B, CTSS, CUL4B, DCAF8, AKT3, GATA3, BCLAF1, MYDGF, TESK1, AP3D1, AKR1C3, FRZB, C1orf115, PIGB,
ATG3, NPBWR2, CALM3, PRCP, NUP133, C11orf71, ARHGAP11A, CUL5, COPE, DGCR6L, POP4, GAPDH, CLCA2, ATG4A, KBTBD11, HEMK1, CHMP3, COPZ2, AGBL5, ARFGAP1, CMA1, CACNB1, AFF1, PGGT1B, ESRRA,
NRIP3, XBP1, ADO, ABCF2, CPNE3, COPZ1, DPM3, ACAA2, DDX27, OR7A5, ERC2-IT1, SNHG32, SHC1, RNMT, CD7, AGRN, C22orf31, AVEN, CTSZ, CCDC30, API5, CCDC25, FLAD1, NALF2, KLHL20,
LINC00574

Gene list: CPC013 SKB 24H-s1057-10.0
